Organism: Homo sapiens
Source: Harmonizome dataset Tahoe Therapeutics Tahoe 100M Perturbation Atlas
Set type: drug perturbation
Association: gene-drug perturbation associations by differential expression of gene following drug perturbation
Measurement: gene expression by RNA-seq

Increased expression (100):
- DTNA (dystrobrevin alpha)
- EEF2 (eukaryotic translation elongation factor 2)
- RACK1 (receptor for activated C kinase 1)
- CALD1 (caldesmon 1)
- EXT1 (exostosin glycosyltransferase 1)
- EPB41L2 (erythrocyte membrane protein band 4.1 like 2)
- TEAD1 (TEA domain transcription factor 1)
- HSPA8 (heat shock protein family A (Hsp70) member 8)
- EEF1A1 (eukaryotic translation elongation factor 1 alpha 1)
- NUP58 (nucleoporin 58)
- FLNA (filamin A)
- SAMD4A (sterile alpha motif domain containing 4A)
- RPS12 (ribosomal protein S12)
- HDAC9 (histone deacetylase 9)
- LOC112694756 (uncharaterized LOC112694756)
- SPAG9 (sperm associated antigen 9)
- HSP90AB1 (heat shock protein 90 alpha family class B member 1)
- TLE4 (TLE family member 4, transcriptional corepressor)
- PRKCE (protein kinase C epsilon)
- HNRNPA2B1 (heterogeneous nuclear ribonucleoprotein A2/B1)
- RUNX1 (RUNX family transcription factor 1)
- MARCHF4 (membrane associated ring-CH-type finger 4)
- MYH9 (myosin heavy chain 9)
- SRRM2 (serine/arginine repetitive matrix 2)
- RB1CC1 (RB1 inducible coiled-coil 1)
- ADAM9 (ADAM metallopeptidase domain 9)
- DST (dystonin)
- EIF3A (eukaryotic translation initiation factor 3 subunit A)
- NAV3 (neuron navigator 3)
- HIVEP2 (HIVEP zinc finger 2)
- NACA (nascent polypeptide associated complex subunit alpha)
- NEDD4 (NEDD4 E3 ubiquitin protein ligase)
- PPP1R12A (protein phosphatase 1 regulatory subunit 12A)
- RPL23 (ribosomal protein L23)
- RPL3 (ribosomal protein L3)
- PPP1R15A (protein phosphatase 1 regulatory subunit 15A)
- ZFC3H1 (zinc finger C3H1-type containing)
- ASCC3 (activating signal cointegrator 1 complex subunit 3)
- TPM3 (tropomyosin 3)
- LUC7L3 (LUC7 like 3 pre-mRNA splicing factor)
- GLS2 (glutaminase 2)
- UBA6 (ubiquitin like modifier activating enzyme 6)
- CFAP251 (cilia and flagella associated protein 251)
- RPL7 (ribosomal protein L7)
- DSCAM (DS cell adhesion molecule)
- GOLGA4 (golgin A4)
- PRRC2C (proline rich coiled-coil 2C)
- CHD7 (chromodomain helicase DNA binding protein 7)
- BTAF1 (B-TFIID TATA-box binding protein associated factor 1)
- HNRNPA1 (heterogeneous nuclear ribonucleoprotein A1)
- SET (SET nuclear proto-oncogene)
- MCTP1 (multiple C2 and transmembrane domain containing 1)
- RPL37A (ribosomal protein L37a)
- EIF1 (eukaryotic translation initiation factor 1)
- EIF3E (eukaryotic translation initiation factor 3 subunit E)
- RPL26 (ribosomal protein L26)
- KIF5B (kinesin family member 5B)
- WDR45B (WD repeat domain 45B)
- HOOK2 (hook microtubule tethering protein 2)
- SMAP1 (small ArfGAP 1)
- P4HA1 (prolyl 4-hydroxylase subunit alpha 1)
- PABPC1 (poly(A) binding protein cytoplasmic 1)
- ANKRD12 (ankyrin repeat domain 12)
- RPL30 (ribosomal protein L30)
- KTN1 (kinectin 1)
- ERC1 (ELKS/RAB6-interacting/CAST family member 1)
- BIRC6 (baculoviral IAP repeat containing 6)
- OGT (O-linked N-acetylglucosamine (GlcNAc) transferase)
- ENKUR (enkurin, TRPC channel interacting protein)
- SLC20A2 (solute carrier family 20 member 2)
- RPL17-C18orf32 (RPL17-C18orf32 readthrough)
- CXCL8 (C-X-C motif chemokine ligand 8)
- OSBPL8 (oxysterol binding protein like 8)
- RABGEF1 (RAB guanine nucleotide exchange factor 1)
- KMT2C (lysine methyltransferase 2C)
- JMJD1C (jumonji domain containing 1C)
- NBAS (NBAS subunit of NRZ tethering complex)
- EIF4B (eukaryotic translation initiation factor 4B)
- PBX3 (PBX homeobox 3)
- DNAJC5 (DnaJ heat shock protein family (Hsp40) member C5)
- RBM39 (RNA binding motif protein 39)
- FGFR1 (fibroblast growth factor receptor 1)
- ASAP1 (ArfGAP with SH3 domain, ankyrin repeat and PH domain 1)
- COG5 (component of oligomeric golgi complex 5)
- DYNC1H1 (dynein cytoplasmic 1 heavy chain 1)
- PLEC (plectin)
- TAF1D (TATA-box binding protein associated factor, RNA polymerase I subunit D)
- SLC2A3 (solute carrier family 2 member 3)
- KDM2A (lysine demethylase 2A)
- MARCHF6 (membrane associated ring-CH-type finger 6)
- ARID1A (AT-rich interaction domain 1A)
- CORO1C (coronin 1C)
- HERC4 (HECT and RLD domain containing E3 ubiquitin protein ligase 4)
- RASSF8 (Ras association domain family member 8)
- RBMS3 (RNA binding motif single stranded interacting protein 3)
- CASC3 (CASC3 exon junction complex subunit)
- PPP6R3 (protein phosphatase 6 regulatory subunit 3)
- RSRC2 (arginine and serine rich coiled-coil 2)
- ARHGAP21 (Rho GTPase activating protein 21)
- WDR43 (WD repeat domain 43)

Decreased expression (100):
GAPDH, AKAP12, PTMA, VIM, SLC8A1, AHNAK, FTL, TMSB10, PLEKHA5, FNDC3B, MMP12, GPC6, EGR1, VCL, RIGI, CD44, TXNIP, TANC2, RTN4, NTM, CALM1, SERPINE1, H1-0, KIAA1549L, YWHAZ,
LSAMP, IER3, SMAD3, STAT1, HSPA5, TNNC1, RPS6, PLCB1, FOXP1, PTCHD4, RPS24, MAML2, NAMPT, CTSB, NABP1, CDH13, TENM2, IMMP2L, NAV1, TPT1, MAP1B, GNAS, WSB1, HMGA1, ABCA1,
IFIT2, ATXN1, MYOF, BNC2, NALF1, CHST11, IFI16, CUX1, NDRG1, ZFP36L1, NLGN1, C2CD2, RNF213, ARPC2, TOP2A, MT2A, PHACTR1, APBB2, PRKG1, YBX3, PTK2, CAV1, RBMS1, ANKLE2, PDE4D,
RPLP0, TPM4, SUPT3H, WASF2, GNB1, TRPS1, PITPNC1, RPL6, RAD51B, SAMD3, ASPH, RPS15, SLC38A2, SDCCAG8, MARCKS, EMP1, NHSL1, PHLDA1, ARF4, POTEF, KCNMA1, NRP1, JAZF1, ADAM19, RYBP

Gene list: Levobupivacaine (hydrochloride)_LOX-IMVI
Levobupivacaine (hydrochloride) perturbation in LOX-IMVI cell line (Tahoe Therapeutics)
